Gene list: nifedipine-1692
Species: Homo sapiens
Database: Harmonizome dataset CMAP Signatures of Differentially Expressed Genes for Small Molecules
Set type: small molecule perturbation
Association: gene-small molecule associations by differential expression of gene following small molecule perturbation
Measurement: gene expression by microarray

Increased expression (98):
- ACTN2 (actinin alpha 2)
- ACVR1B (activin A receptor type 1B)
- ADD2 (adducin 2)
- AIF1 (allograft inflammatory factor 1)
- AKR1C1 (aldo-keto reductase family 1 member C1)
- AKR1C2 (aldo-keto reductase family 1 member C2)
- ARL2BP (ARF like GTPase 2 binding protein)
- ARL4C (ARF like GTPase 4C)
- ATG10 (autophagy related 10)
- ATP11A (ATPase phospholipid transporting 11A)
- ATP6V0A1 (ATPase H+ transporting V0 subunit a1)
- C19orf73 (chromosome 19 open reading frame 73)
- CACNA1H (calcium voltage-gated channel subunit alpha1 H)
- CASP1 (caspase 1)
- CASP2 (caspase 2)
- CD1A (CD1a molecule)
- CFAP410 (cilia and flagella associated protein 410)
- CNGB3 (cyclic nucleotide gated channel subunit beta 3)
- CNOT4 (CCR4-NOT transcription complex subunit 4)
- COX6A2 (cytochrome c oxidase subunit 6A2)
- CR1 (complement C3b/C4b receptor 1 (Knops blood group))
- CXCR4 (C-X-C motif chemokine receptor 4)
- DCAKD (dephospho-CoA kinase domain containing)
- DGAT1 (diacylglycerol O-acyltransferase 1)
- DHX34 (DExH-box helicase 34)
- EDRF1 (erythroid differentiation regulatory factor 1)
- EGR1 (early growth response 1)
- EPX (eosinophil peroxidase)
- FCF1 (FCF1 rRNA-processing protein)
- FOSL1 (FOS like 1, AP-1 transcription factor subunit)
- FOXG1 (forkhead box G1)
- G3BP1 (G3BP stress granule assembly factor 1)
- GBP1 (guanylate binding protein 1)
- GNG4 (G protein subunit gamma 4)
- GPRIN2 (G protein regulated inducer of neurite outgrowth 2)
- HCN4 (hyperpolarization activated cyclic nucleotide gated potassium channel 4)
- HMOX1 (heme oxygenase 1)
- HPS1 (HPS1 biogenesis of lysosomal organelles complex 3 subunit 1)
- HS3ST3A1 (heparan sulfate-glucosamine 3-sulfotransferase 3A1)
- HTR1E (5-hydroxytryptamine receptor 1E)
- ICOSLG (inducible T cell costimulator ligand)
- IRF6 (interferon regulatory factor 6)
- KCNAB2 (potassium voltage-gated channel subfamily A regulatory beta subunit 2)
- KDM4C (lysine demethylase 4C)
- KREMEN2 (kringle containing transmembrane protein 2)
- KRT17 (keratin 17)
- LIME1 (Lck interacting transmembrane adaptor 1)
- LMAN1 (lectin, mannose binding 1)
- LPP (LIM domain containing preferred translocation partner in lipoma)
- MAP3K8 (mitogen-activated protein kinase kinase kinase 8)
- MDM2 (MDM2 proto-oncogene)
- MINDY3 (MINDY lysine 48 deubiquitinase 3)
- MRM1 (mitochondrial rRNA methyltransferase 1)
- MUL1 (mitochondrial E3 ubiquitin protein ligase 1)
- NCOA2 (nuclear receptor coactivator 2)
- NEUROD4 (neuronal differentiation 4)
- NF2 (NF2, moesin-ezrin-radixin like (MERLIN) tumor suppressor)
- NR4A1 (nuclear receptor subfamily 4 group A member 1)
- OSMR (oncostatin M receptor)
- PAIP2B (poly(A) binding protein interacting protein 2B)
- PIDD1 (p53-induced death domain protein 1)
- PIP5K1A (phosphatidylinositol-4-phosphate 5-kinase type 1 alpha)
- PML (PML nuclear body scaffold)
- POLH (DNA polymerase eta)
- POMT2 (protein O-mannosyltransferase 2)
- PPFIBP1 (PPFIB scaffold protein 1)
- PPP4R3A (protein phosphatase 4 regulatory subunit 3A)
- PRDM2 (PR/SET domain 2)
- PTP4A3 (protein tyrosine phosphatase 4A3)
- PVT1 (Pvt1 oncogene)
- RAB28 (RAB28, member RAS oncogene family)
- RBL2 (RB transcriptional corepressor like 2)
- RNF19A (ring finger protein 19A, RBR E3 ubiquitin protein ligase)
- RNF208 (ring finger protein 208)
- SGSM3 (small G protein signaling modulator 3)
- SIM2 (SIM bHLH transcription factor 2)
- SIPA1L3 (signal induced proliferation associated 1 like 3)
- SLC43A3 (solute carrier family 43 member 3)
- SMAD3 (SMAD family member 3)
- SMARCD1 (SWI/SNF related BAF chromatin remodeling complex subunit D1)
- SMPDL3B (sphingomyelin phosphodiesterase acid like 3B)
- SNTA1 (syntrophin alpha 1)
- SPTLC2 (serine palmitoyltransferase long chain base subunit 2)
- TBX10 (T-box transcription factor 10)
- TFPI (tissue factor pathway inhibitor)
- TMEFF1 (transmembrane protein with EGF like and two follistatin like domains 1)
- TNKS (tankyrase)
- TP53I11 (tumor protein p53 inducible protein 11)
- VCX2 (variable charge X-linked 2)
- VPS13D (vacuolar protein sorting 13 homolog D)
- WDCP (WD repeat and coiled coil containing)
- WNT10B (Wnt family member 10B)
- ZBTB1 (zinc finger and BTB domain containing 1)
- ZFP36L2 (ZFP36 like 2 zinc finger CCCH-type)
- ZFR (zinc finger RNA binding protein)
- ZFYVE9 (zinc finger FYVE-type containing 9)
- ZNF134 (zinc finger protein 134)
- ZNF76 (zinc finger protein 76)

Decreased expression (97):
CRABP1, EVPL, SHPK, OR7E156P, FERMT1, MPP3, NEDD4, DCLRE1A, SYCP2, LAMB3, CLUHP3, NPFFR1, KDM5C, ARHGAP11A, RRP9, ANKRD36, CAPRIN2, FAM53B, HSPBP1, MAP3K20, ITGA5, SPATA2L, SH2B3, CCDC9, PGP,
PIK3R2, IMPDH1, TUBA3D, ZNF219, SMARCB1, PLD3, ZBED1, CISH, PNPLA6, RAMP1, BAK1, SUV39H1, CHKA, CLDN15, DGCR11, ZSCAN31, RALGPS2, REEP4, ARRB1, CIC, CFAP44, BCORL1, MID1IP1, METTL25B, GUSBP3,
ZNF586, VAV1, MANBA, NIPAL2, UNC119, LOC730101, FBXO22, DACH1, TIMM50, SMYD3, C9orf40, GBF1, NBEAL2, SOX12, CLASP1, TTC33, XAB2, WBP2, RAB4B, HSD17B1, ENTPD7, DDX6, FLJ22184, TPRA1, ARHGEF5,
DOCK1, SLC46A3, KLHL36, PPP4R3B, ZBTB25, TINF2, ZNF205, CDK20, TMEM62, ZNF184, CNKSR1, NXN, SLC25A23, TEDC2, RNFT2, EXOSC9, THBS3, WDR91, CHKB, ARRB2, LIG4, DVL1
